Compound: levothyroxine sodium
Species: Homo sapiens
Database: DSigDB
Evidence: expression signature from Connectivity Map microarrays

Up in MCF7 cells (3):
- S100A8 (S100 calcium binding protein A8)
- CFDP1 (chromatin remodeling protein CFDP1)
- TRMT2B (tRNA methyltransferase 2B)

Down in PC3 cells (1):
DCAF7

Up in PC3 cells (1):
- APP (amyloid beta precursor protein)
